# Apicidin

Organism: Homo sapiens
Source: Enrichr library LINCS L1000 Chem Pert Consensus Sigs
Set type: genes differentially expressed after treatment with a drug or compound
Resource: https://maayanlab.cloud/sigcom-lincs/#/Download

Up-regulated or higher (244):
AAMDC, ABCA7, ABCD3, ABCF3, ACOT7, ACSL3, ADCY9, ADRB2, AGT, ALDOA, ALDOC, AMDHD2, ANKRD46, ANKS1A, ARHGAP29, ARHGEF18, ASMTL, ATG2A, ATOX1, ATP1A1, ATP6V0B, ATP6V0D1, ATP6V1D, ATP6V1E1, BAMBI,
BBOX1, BRD4, CACNA2D2, CAP1, CAPZB, CASP9, CAV2, CCND3, CD55, CDKN1C, CETN2, CHCHD7, CHKA, CIB1, CITED2, CLEC16A, CMC2, COASY, CORO1A, CPD, CPVL, CSRP1, CTR9, CTSA, CYB5R1,
CYFIP2, CYP46A1, DCTN3, DHCR7, DHDDS, DHRS2, DNAJB1, DPM1, EAF2, EDNRB, EIF5B, ELP1, ENAH, EZR, FADS3, FAM117A, FAM50A, FBLN5, FBXO2, FDFT1, FDPS, FOXO4, FUCA1, G6PD, GABARAPL2,
GADD45B, GATM, GCA, GCDH, GLO1, GLRX, GM2A, GMCL1, GNAI2, GNG7, GOLGA7, GPD1L, GPN3, GRN, GSDMB, HAT1, HDAC1, HEBP1, HECA, HECTD3, HERC5, HGF, HIBCH, HMG20B, HMGCS1,
HPCAL1, HSDL2, HSPA1A, ID2, IDH3A, IDI1, IER2, IFI30, IFI6, IFIT1, IFT57, IMPA2, INSIG1, INSR, ISG15, ITM2A, KCTD12, KCTD5, KPNA6, LCMT1, LGR4, LIPA, LPCAT1, LRCH4, LTA4H,
MAGEA3, MAGEB2, MAN2B1, MAST3, MCOLN1, MGST3, MICA, MPC1, MSMO1, MT1X, MTUS1, MYCBP, NDNF, NDUFB3, NDUFV1, NECAP2, NEDD8, NEU1, NFIL3, NFS1, NHERF1, NIT1, NME7, NOSIP, NPC1,
NQO2, OAT, ORMDL2, OSTM1, PBXIP1, PCDH9, PCMT1, PCSK5, PCYOX1L, PDE6D, PDPK1, PEG10, PEX3, PHKG2, PIK3CD, PIK3R4, PLA2G15, POLG2, POLR1D, POP5, POR, PRDX2, PRKAR2B, PRKCB, PRSS3,
PTPN1, RAB11FIP1, RAD9A, RASGRP2, RHOB, RIDA, RNF167, RNMT, ROGDI, RPS6KA1, RRAGC, RUVBL2, SC5D, SCPEP1, SEPHS2, SERPINE1, SERPINI1, SF3B5, SH3BGRL3, SIX1, SKAP2, SLC25A44, SMARCD3, SMYD3, SNAP23,
SNAP29, SND1, SNRPD2, SPCS1, SPIB, SPINK2, SRGN, STAR, STAT1, STK17A, STUB1, STX7, TAF10, TAX1BP1, TECR, TEX2, TGFB1, TGFBR2, THEMIS2, TIMP3, TIPARP, TKTL1, TM7SF2, TMEM50A, TPP1,
TPST2, TRAPPC4, TSNAX, TSPAN13, TUBB2A, TUBB4A, TUFM, TUFT1, UBE4A, UCHL3, UCP2, VAMP7, VAT1, VNN1, VPS35, WDR47, WIPI1, ZDHHC6, ZFP36

Down-regulated or lower (248):
ACKR3, ADI1, ADM, AGR2, AK4, ALCAM, ALDH3A1, ALDH5A1, ANGPTL2, ANP32B, ANXA1, APOBEC3B, APOD, APOL1, AQP9, ATF1, ATF5, ATP9A, AURKA, AUTS2, BASP1, BDH1, BTG3, CA12, CAMKK2,
CAPN2, CASD1, CBR3, CCL2, CCL8, CCNB2, CCND1, CD58, CDK2AP1, CEBPG, CLIC2, COL18A1, COL4A5, COL5A2, COL6A1, COL6A2, COMT, CST3, CTSK, CTSO, CTSS, CXCL11, CXCL8, CYB5R2, CYP1B1,
CYTIP, DCLK1, DCTD, DEK, DKK1, DLG5, DRAM1, DUSP4, DUT, ECPAS, ECT2, EGFL6, EMP3, EPCAM, ESR1, FBXW4, FHL2, FKBP11, FLOT2, FNDC3B, FOSL1, FOXM1, FXYD3, GABPB1, GABRP,
GAD1, GALNT12, GALNT7, GATAD1, GBE1, GGH, GPX2, GRIA2, GSAP, GSTO1, GTSE1, HACD1, HDDC2, HDGF, HDGFL3, HGSNAT, HMGA2, HMGB1, HMGB2, HMMR, HOXB2, HOXB6, HOXB7, ICA1, ID4,
IDO1, IFI16, IFITM1, IFNGR2, IGFBP2, IGFBP6, IRAK1, IRS2, ISG20, ITGB4, ITGB5, JADE2, KANK1, KEAP1, KRAS, KRT13, KRT14, KRT18, KRT19, KRT5, KYNU, LAMC1, LMNB1, LOX, LOXL1,
LPGAT1, LRRC41, LTF, MANSC1, MAP2K6, MAPK6, MCM5, MCTP1, MDK, MECOM, MGST2, MICALL1, MLLT11, MLPH, MPO, MYO5C, NBN, NETO2, NFKB1, NFKBIA, NID1, NME4, NMI, NNT, NRIP1,
NSMAF, NUP50, OGFOD3, P2RX4, P4HTM, PCBD1, PCLAF, PDE4A, PDGFA, PDGFC, PERP, PGM1, PIP, PIR, PLK1, PLPP2, PON2, POU2AF1, PRDX4, PSMB8, RAD23B, RCN1, REEP5, REPIN1, RNH1,
RRM2, RTP4, SCCPDH, SCRN1, SEMA3C, SENP6, SERPINA1, SERPING1, SERPINH1, SGCB, SINHCAF, SLC16A1, SLC25A15, SLC2A10, SLC35F2, SLC39A8, SLC7A1, SLC7A11, SLCO1B3, SMYD2, SORBS2, SORBS3, SOX17, SPAG7, SPR,
SPRY2, SRC, SREK1, ST7, STAT6, STC2, STEAP1, SUMO3, SUV39H1, TFF1, TGFB1I1, TGFBI, TGIF1, TIMELESS, TLK1, TLR3, TM9SF3, TNFAIP6, TNFRSF17, TNS3, TP53, TP53I3, TPBG, TRIB3, TRIM22,
TRIM29, TSC22D1, TSKU, TSPAN6, TUBB6, TWIST1, TXNDC15, TYMS, UBE2C, UBE2E1, UCHL1, UFC1, USP3, VEGFA, VGLL4, WSB2, XBP1, YBX3, ZBED1, ZBTB38, ZHX2, ZNF532, ZWINT
